TGFBI
Homo sapiens, CM4AI KOLF21J CRISPRi Gene Perturbation Atlas, Harmonizome

Up-regulated genes (279):
ABCA10, ACP7, ACVRL1, ADAM10, ADAM21, ADGRA1, ANKRD53, AP3D1, APOA1, APOBEC3A, ARGFX, ARHGEF15, ASPG, ATG13, BHLHA15, BIN2, BTBD16, C11orf91, C17orf107, C1QTNF1, C1QTNF12, C1QTNF7, C1QTNF9, C3AR1, C4BPA,
C4BPB, C4orf50, C6orf118, C9orf152, CA9, CALCA, CALCB, CAMK2B, CAPN14, CAPS, CASR, CATSPER3, CBY2, CCDC88C, CCNY, CCR8, CD48, CD8A, CDH13, CDNF, CEMP1, CFP, CIMAP1B, CIMIP5, CLDN23,
CLEC4D, CLNK, CLPSL1, CNR1, COL6A6, COL9A2, CSNK2A3, CYP26C1, CYP39A1, CYSLTR2, DCAF4L1, DCST1, DGCR6, DNAH2, DNAI7, DNAJB13, DNAJC5B, DUSP26, DUSP9, DYM, EDAR, EFHD2, EMILIN1, EPX, ERVW-1,
FAM151A, FAM180B, FBXO39, FBXO48, FCRLB, FMN2, FNDC8, FXYD3, GAB3, GABRA5, GABRR3, GALNTL6, GARRE1, GATA3, GDF7, GIP, GLCE, GLRA3, GMPR2, GNA15, GNAT3, GNG8, GNGT2, GOLGA6L7, GOLGA8N,
GPATCH8, GPR22, GPR26, GTF2A1L, GUCY2F, H4C16, HGD, HLA-DQB2, HLF, HMGB4, HTD2, HTR6, ICAM5, IER5L, IL10RA, IL18R1, IL1R1, IL5, INHA, INSL6, ITGA11, ITGB1BP1, ITGBL1, JUN, KASH5,
KCNE4, KCNJ15, KCNMB1, KCNQ3, KCNS1, KCTD7, KLHL41, KLK12, LCN12, LCN15, LCOR, LDB3, LOC102724877, LOC124903372, LRRTM4, LYPD5, LYVE1, MAB21L1, MAP3K5, MED14, MFAP4, MUCL3, MYL6B, NICOL1, NIPAL2,
NLRC3, NMBR, NMUR1, NPFFR1, NPHS2, NPIPA8, NTM, NTRK1, NUP42, NUTM2F, NWD2, OAS3, OIT3, OOSP3, OR1B1, OR2A25, OR2AT4, OR56A4, OR5AN1, OR6A2, OTOP2, P2RX1, P2RX3, PAGE4, PAPOLB,
PCDHB11, PCDHB6, PCDHGA12, PCDHGB7, PDC, PDZRN4, PEX14, PLXND1, PNMT, PPM1L, PRB4, PRDM1, PRODH2, PROZ, PRR4, PSMA8, PTPN22, PTPN7, PTPRO, RAB11A, RAB5B, RBM44, RDH16, RFX6, RGSL1,
RHOXF2, RPA4, RPP25, RSPH6A, RTN4RL1, S100A2, S100B, SAMD11, SAMD14, SETD2, SEZ6L, SF3A2, SHE, SIRPB1, SLC19A1, SLC30A8, SLC38A9, SLC39A5, SLC5A1, SLC5A2, SLC5A7, SMC2, SNTA1, SOST, SOX30,
SPEF2, SPHK1, SPINK14, SPINK2, SPINK6, SPMIP1, SPMIP9, SPRR1B, SRPK3, SSC5D, SSTR1, STAP1, SUSD2, SV2C, SYTL4, TAT, TBC1D7-LOC100130357, TBPL2, TCERG1L, TDRD6, TENT5C, TEX36, TF, THEM6, TLR5,
TM4SF1, TM4SF20, TM6SF2, TMC2, TMCC1, TMEM150B, TMEM221, TMEM235, TMEM238L, TMEM45B, TMEM86B, TNFRSF18, TNFSF9, TNIP2, TNMD, TOPORS, TRPV5, TSSK6, TTLL4, ULBP1, UPK3A, UPK3B, WDR48, WDR72, WDR93,
ZNF213, ZNF215, ZNF324, ZNF470
